CRCGN011_HEPG2_24H:J19
Homo sapiens, Harmonizome dataset Carcinogenome Chemical Perturbation Carcinogenicity Signatures

n-(9h-fluoren-2-yl)-2,2,2-trifluoroacetamide 20.2 um perturbation at 24 h in HEPG2 (Carcinogenome)

Set type: small molecule perturbation
Association: gene-small molecule perturbation associations by differential expression of gene following small molecule perturbation
Measurement: gene expression by L1000 assay

Increased expression (47):
- LCN2 (lipocalin 2)
- PTGS2 (prostaglandin-endoperoxide synthase 2)
- JADE2 (jade family PHD finger 2)
- CDPF1 (cysteine rich DPF motif domain containing 1)
- E2F2 (E2F transcription factor 2)
- GNAI1 (G protein subunit alpha i1)
- STK10 (serine/threonine kinase 10)
- NOTCH1 (notch receptor 1)
- DYNLT3 (dynein light chain Tctex-type 3)
- CHMP6 (charged multivesicular body protein 6)
- FZD1 (frizzled class receptor 1)
- GSTZ1 (glutathione S-transferase zeta 1)
- ABHD6 (abhydrolase domain containing 6, acylglycerol lipase)
- MEF2C (myocyte enhancer factor 2C)
- TRAK2 (trafficking kinesin protein 2)
- ITFG1 (integrin alpha FG-GAP repeat containing 1)
- CCL2 (C-C motif chemokine ligand 2)
- CDC45 (cell division cycle 45)
- RXYLT1 (ribitol xylosyltransferase 1)
- ETS1 (ETS proto-oncogene 1, transcription factor)
- CCNF (cyclin F)
- SNX7 (sorting nexin 7)
- CNPY3 (canopy FGF signaling regulator 3)
- ELAPOR1 (endosome-lysosome associated apoptosis and autophagy regulator 1)
- CCP110 (centriolar coiled-coil protein 110)
- TGFBR2 (transforming growth factor beta receptor 2)
- ZNF589 (zinc finger protein 589)
- FBXO11 (F-box protein 11)
- CDKN3 (cyclin dependent kinase inhibitor 3)
- STARD13 (StAR related lipid transfer domain containing 13)
- CHAD (chondroadherin)
- PCK2 (phosphoenolpyruvate carboxykinase 2, mitochondrial)
- TRAM2 (translocation associated membrane protein 2)
- MAPK1IP1L (mitogen-activated protein kinase 1 interacting protein 1 like)
- DYRK3 (dual specificity tyrosine phosphorylation regulated kinase 3)
- PLSCR4 (phospholipid scramblase 4)
- SRD5A1 (steroid 5 alpha-reductase 1)
- GPER1 (G protein-coupled estrogen receptor 1)
- CTSL (cathepsin L)
- NNT (nicotinamide nucleotide transhydrogenase)
- IL17B (interleukin 17B)
- UGDH (UDP-glucose 6-dehydrogenase)
- EPHA3 (EPH receptor A3)
- STAT3 (signal transducer and activator of transcription 3)
- HMOX1 (heme oxygenase 1)
- CDH5 (cadherin 5)
- PARP1 (poly(ADP-ribose) polymerase 1)

Decreased expression (44):
- MRPS2 (mitochondrial ribosomal protein S2)
- TARBP1 (tRNA guanosine 2 -O-methyltransferase TARBP1)
- CNDP2 (carnosine dipeptidase 2)
- PCNA (proliferating cell nuclear antigen)
- IARS2 (isoleucyl-tRNA synthetase 2, mitochondrial)
- TCFL5 (transcription factor like 5)
- TNFRSF21 (TNF receptor superfamily member 21)
- ZW10 (zw10 kinetochore protein)
- YME1L1 (YME1 like 1 ATPase)
- B4GAT1 (beta-1,4-glucuronyltransferase 1)
- YTHDF1 (YTH N6-methyladenosine RNA binding protein F1)
- SCAND1 (SCAN domain containing 1)
- TM9SF3 (transmembrane 9 superfamily member 3)
- PLEKHJ1 (pleckstrin homology domain containing J1)
- GNAS (GNAS complex locus)
- SLC35F2 (solute carrier family 35 member F2)
- BUB1B (BUB1 mitotic checkpoint serine/threonine kinase B)
- VDAC1 (voltage dependent anion channel 1)
- RPS5 (ribosomal protein S5)
- CAB39 (calcium binding protein 39)
- PDSS1 (decaprenyl diphosphate synthase subunit 1)
- CCNB2 (cyclin B2)
- ACAA1 (acetyl-CoA acyltransferase 1)
- XPO7 (exportin 7)
- TGFB3 (transforming growth factor beta 3)
- ZNF12 (zinc finger protein 12)
- GHR (growth hormone receptor)
- PPP1R26 (protein phosphatase 1 regulatory subunit 26)
- TCEAL4 (transcription elongation factor A like 4)
- TOMM40 (translocase of outer mitochondrial membrane 40)
- NVL (nuclear VCP like)
- NR2F6 (nuclear receptor subfamily 2 group F member 6)
- LDOC1 (LDOC1 regulator of NFKB signaling)
- KIF14 (kinesin family member 14)
- FOS (Fos proto-oncogene, AP-1 transcription factor subunit)
- NFKBIE (NFKB inhibitor epsilon)
- FUT1 (fucosyltransferase 1 (H blood group))
- DPM3 (dolichyl-phosphate mannosyltransferase subunit 3, regulatory)
- TUBB6 (tubulin beta 6 class V)
- LAMTOR5 (late endosomal/lysosomal adaptor, MAPK and MTOR activator 5)
- ADNP2 (ADNP homeobox 2)
- OR51E2 (olfactory receptor family 51 subfamily E member 2)
- TRAPPC6A (trafficking protein particle complex subunit 6A)
- CHKB (choline kinase beta)
